Organism: Homo sapiens
Source: Enrichr library RNAseq Automatic GEO Signatures Human
Set type: genes differentially expressed between conditions of a GEO RNA-seq study

Up-regulated or higher (250):
ABCA11P, ABI3BP, AC007906.1, AC008592.3, AC008810.1, ACAT2, ADAMTSL4, AL135745.1, APOLD1, APPBP2, ATG12, ATP5F1AP10, ATP5MC3, BCCIP, BFAR, BLZF2P, BP-21264C1.1, BTBD8, BTF3L4, BTLA, BUB3, C11orf71, C18orf32, C8orf33, CAMK4,
CBY1, CCDC17, CCDC59, CCL2, CCT5P1, CEP164P1, CHMP1B, CHTF8, CIBAR1, CLGN, CLOCK, CNIH1, COCH, COMMD3, COPZ1, CORIN, CSTF3, CTD-2267D19.7, CTD-2319I12.10, CWC15, DAPP1, DBP, DDX47, DPH5, DPM1,
DRP2, DYNLT2, ELAC1, FANCF, FRG1DP, FST, FXR1, GATM, GLIPR1, GLRX, GNA14, GNAI2P2, GNAI3, GREB1L, GTF2H2B, H1-12P, H2AC19, H2AC20, H2AC21, H2AC6, H2AC7, H2AJ, H2BC14, H2BC21, H2BC6,
H2BC7, H2BP1, H3C10, H4C14, H4C15, H4C2, H4C8, H4C9, HAT1, HINT2, HMBS, HMGCL, HNRNPA3, HOXA2, HSPB2, IER5, IMMP1LP1, ISCA2, ITGA11, ITPRIPL1, KCND3, KLHL35, KLRA1P, KNOP1P5, KRR1,
KRT10, LAMTOR3, LAMTOR5, LDAH, LMO7DN, LMOD2, LRRC34, LRRC70, LSM3, LSM5, LSM8, MAGOHB, MAP3K19, MASP2, MCMDC2, MED31, METTL23, MFSD11, MIA, MKI67P1, MPHOSPH10, MRPL17, MRPL40, MRPL46, MT1E,
MXI1, MYL12A, NAA15, NDUFB4, NFE2L2, NFE2L3, NGDN, NIM1K, NIP7, NPR3, NSMCE3, NUDCD2, PALB2, PDCD2, PDLIM1P4, PEX39, PFN4, PHB1P5, PKD1L3, PKMP3, PLEKHG7, PMAIP1, PMPCB, POLR3G, PRG4,
PRSS12, PSMA2, PSMC6, PSME2, PTP4A1, PURB, PYURF, RANBP6, RANP5, RAP1AP, RAPSN, RBKS, RBM7, REEP1, REEP5, RGPD1, RIMOC1, RNF40, RNF7, RP1-34B20.21, RP1-34B20.4, RP1-39G22.4, RP11-140L24.3, RP11-15E1.6, RP11-211G3.2,
RP11-212D19.4, RP11-241F15.1, RP11-286N22.8, RP11-296E7.1, RP11-349G13.3, RP11-410L14.1, RP11-422P24.9, RP11-430G17.1, RP11-430L17.1, RP11-468O2.1, RP11-472B18.1, RP11-603J24.7, RP11-613F22.6, RP11-644F5.10, RPA3, RPL21P121, RPL36AL, RPL37, RPL37A, RPL3P4, RPL9, RPS19BP1, RPS27L, RPS29, RPS5P3,
RRM2B, SCAND1, SCD, SCOC, SEC61G, SELENOK, SELENOS, SERP1, SERTAD4, SGK2, SIRT5, SLC10A1, SLC26A3, SLC6A4, SMNDC1, SNCA, SPATA1, SRP19, SRRM1, ST3GAL6, ST6GALNAC2, STAT1, STK16, STPG4, SUB1,
TARDBP, TAS2R10, TAS2R8, TATDN1, TBCEL, TBR1, TCHH, TIGD6, TMT1B, TOB2P1, TRMT10C, TXNDC17, UQCC3, VMA12, VMP1, WIPF3, ZBED11, ZFAND2A, ZMYND12, ZNF23, ZNF606, ZNF821, ZNF860, ZRSR2P1, ZSCAN31

Down-regulated or lower (250):
ABCB1, ABCB10, AC096949.1, AC136616.1, AC138035.3, AC255361.1, ACTR5, ADM5, ADORA1, ADRA1B, AGAP9, AHRR, AKAP1, ANKMY1, APBB1, ARHGEF17, ARVCF, ASB13, ATG2A, ATG9A, ATP2C2, B4GALNT3, BGLAP, BRAT1, BRPF3,
CA2, CAPN5, CARD10, CBS, CBX2, CD58, CDC42EP1, CDR2L, CELSR2, CEP295NL, CEP72, CHKB-CPT1B, CHST10, CLPB, CLSTN3, CNNM3, CNNM4, CNRIP1, COL11A2, CRISPLD1, CROCC, CSF1, CSPG4, CTD-2375G15.1, CYP2A6,
DAAM2, DACT1, DCHS1, DCTN1, DERL3, DHRS3, DNM1P51, DNMT3B, DTX1, DUSP10, E4F1, EEIG1, EEPD1, ELAVL2, EPHB3, FAM157A, FAM171A2, FGFRL1, FKRP, FLYWCH1, FOXP3, GALNT8, GATA4, GCOM1, GLI4,
GNL3L, GOLGA2P7, GPAM, GPER1, GRAP2, GRIN2C, GTF2H2C_2, GTF2IP13, H3P6, HADHAP1, HCN3, HDAC5, HDHD5, HELZ2, HIC2, HNRNPA1P36, HOXB3, HRNR, HS6ST1, IGFBP5, IGSF9B, IL11RA, IL1R1, INPP5J, INTS13,
INTS6L, IPO13, ISOC1, ITPKA, JAG2, JCAD, JPH1, KCNA2, KCNC3, KCNK5, KCTD12, KIF3C, KLK6, LIME1, LINGO3, LIPE, LRATD1, LRFN3, LRP3, MADD, MAFK, MAN1B1, MAN2A2, MBL1P, MC1R,
MEPCE, MEX3A, MEX3D, MICALL2, MIER2, MKNK2, MN1, MTND5P6, MTSS2, MUC12, N4BP3, NAGA, NCKIPSD, NDST2, NECAB2, NFATC1, NID1, NLGN3, NOTCH1, NOTCH3, NPEPL1, NPR2, NPTXR, OGDHL, ONECUT2,
OR2W3, PCDH18, PCDHA12, PCDHA2, PCDHAC1, PCDHGA12, PDE4A, PDGFRB, PDLIM1, PDLIM7, PEG3, PFKFB2, PGM1, PHC1P1, PI4KAP1, PKDCC, PLPPR2, POLE4, POLR2A, POMGNT2, POU3F3, PRMT5, PROSER2, PSEN2, PTPRN2,
PWWP3B, PYGL, RALGDS, RASD2, RBMS2P1, RFX1, RGL4, RHOBTB1, RHOU, RP11-1212A22.1, RP11-1264N5.1, RP11-295K3.1, RP11-460E7.8, RP11-475I24.9, RP11-512F24.1, RP11-613E4.5, RP11-958N24.1, RP5-1187M17.10, RPS6KA1, RRAS2, RTN4R, RTN4RL2, SACS, SAP25, SAYSD1,
SCAMP5, SCN5A, SEMA6D, SERINC2, SHANK3, SHROOM1, SLC12A7, SLC15A3, SLC18B1, SLC22A17, SLC25A37, SLC27A3, SLC29A3, SLC40A1, SLC4A3, SLC5A6, SMARCB1, SPECC1L-ADORA2A, SPIN2A, SPTBN2, SSX2IP, STEAP3, STK36, STX16-NPEPL1, SUSD2,
SYNGR1, TAFA5, TEAD4, TENT5C, TMEM109, TMEM121, TMEM121B, TMEM255B, TNIP2, TRANK1, TRIM3, TRPC3, TTLL12, TUBB3, TYW1B, UBTF, UNC93B1, UQCC2, VAMP1, VWA5B2, WBP1L, WNT5A, ZDHHC11, ZNF518A, ZNF853

Gene list: Nascent-Seq Drb-Treated Untreated U2Os GSE105815 2
Study: GSE105815
